Organism: Homo sapiens
Source: Enrichr library Gene Perturbations from GEO
Set type: genes differentially expressed after knockdown, knockout, mutation or overexpression of the named gene
Resource: http://www.ncbi.nlm.nih.gov/geo/

Up-regulated or higher (258):
OPLAH, NCSTN, GPC5, SNRPB, PSMF1, ZFP82, DENND2A, OPTN, PCDHB5, PROS1, CITED2, MXRA7, DENND1A, MIS18A, ARL16, CRIP2, LONRF1, KCTD20, OCIAD2, FHL1, MAP3K1, CST6, ZNF480, GLT8D2, TXNRD1,
SLC29A2, MAN1B1, AGPAT5, MN1, PMPCA, GP6, FKBP1A, CDC123, P4HA1, NEDD8, LFNG, IRX4, SOD1, COLGALT1, PSD3, MIR181A2HG, SNORD16, MKRN1, MYL2, QSOX2, SLC1A3, RPL7A, ABLIM1, SELENOM, SEMA3F,
SLC38A10, DNM3, RAB40B, SLC25A37, PCM1, NAALAD2, MRPL41, SREBF2, CCDC62, MOXD1, PLA2G15, SNAI2, BAMBI, ENG, PDGFRL, FST, MAP3K7CL, GLRB, TUSC3, ACTA2, IGFBP7, FBXW5, PLAUR, SMG5, STK35,
TM4SF18, ACKR3, NDUFB2, NMT2, ST6GALNAC6, VEGFC, DYSF, XRN2, PCYOX1, WDR45B, MYO1C, ZC3H12B, HAT1, MLLT11, AAMDC, CAV1, PACS1, DTD1, TLCD3A, NACC2, FNBP1, DDIT4, VCF1, IFNGR2, INTS10,
SEPTIN9, ZNF69, NUP214, SEC61A2, SLC2A4RG, CNTNAP1, SCAF4, VAV2, NUDT5, RABL6, DDRGK1, MXD4, DNAJB6, DYNLT2B, SNX5, SAP30, ZDHHC2, PALLD, UCK1, SH2B3, FGFRL1, PHYH, TMEM141, SLC17A5, SNAPC4,
RNASET2, GAGE12J, CTSB, MYOM2, C6orf15, MRPS33, IL10RB, PLEKHA7, MAP1S, FAM234A, MRPS7, UBAC1, PHPT1, ETS1, KLK5, DPM2, CENPB, TIMP2, SET, MSMO1, GCAT, RIPOR2, SIRPA, ZNF680, ZXDB,
SPCS3, TEAD2, GART, MRPS26, FRAS1, CHPF, TIMM22, VGLL4, SNRPB2, EPCAM, RIN2, CNOT7, ZNF83, YWHAE, FAM107B, GTF3C5, RC3H2, BRD3, NSMF, COL16A1, IFNAR1, SURF4, SPTAN1, ARID5B, HAPLN1,
SH3RF1, ZSCAN18, SLC33A2, NLRP2, DSTN, NOP56, CRK, TP53INP1, A2M, SMIM26, GPRC5A, CFAP300, FDFT1, VASN, MGME1, SPANXA2, SHOC1, MRPL12, GOPC, GLOD4, REXO4, NXN, SCG5, AHNAK, DCBLD1,
LY96, HACD1, ADISSP, LRRN1, ARRDC1, KYAT1, ZNF585A, KDELR2, NEIL2, RWDD4, HIKESHI, TMEM45A, DYNC2I2, ZMYND19, SERPINH1, PAXX, DCBLD2, QRFPR, ARHGEF10, ADAMTS8, SRXN1, NTM, PLCXD1, LUM, LOX,
FAM171A1, ZNF503, FASN, PPP1R3C, TDRP, G6PD, SERPINB7, DACT1, SPANXC, CCT8, GAGE2B, URM1, KAT6A, LAMB2, NEK6, DONSON, POLB, ATP5PO, ZNF585B, RNF24, TMEM94, C12orf57, GAGE6, C1orf198, ERRFI1,
F2RL2, RFLNB, ERICH1, COL5A1, C9orf78, GEMIN4, MRM3, PLAC8

Down-regulated or lower (342):
LRWD1, ZZEF1, OLFM1, NXPH2, CD68, H2AC20, ZBED2, H3C4, IL15, ACADVL, AURKB, SLCO4A1, COPS3, COQ8A, ETV5, TENT5C, CCDC14, COBLL1, ALKBH5, TOMM22, IGFBP6, CST3, RPA3, BACC1, SBSPON,
SNRPD1, PADI4, CTHRC1, RSPO3, WNT3A, EFNB3, DHX33, H2AC21, THOC1, DPY30, ARPC1A, RBP1, APOBEC3B, XDH, ZPBP, C4BPB, PFAS, MIEF1, H2AJ, H2AC18, BORCS6, SGSM2, SYTL3, GLMP, ADAMTS6,
TBK1, GNGT2, FZD10, LCP1, GPR19, INTS9, TUBB2B, POLQ, RNF167, LOC100996324, MAPK6, H4C5, DARS2, MYEOV, DCTN6, IL17RB, CFAP58, CA2, H2BC11, KMT5C, LEMD1, UGDH, LRRC58, PEG3, TBC1D2,
H3C6, AFG2B, THBS4, S100A2, ABCB10, ELP3, PREPL, H2AC7, H3C10, ZNF655, ENC1, JAZF1, PBK, KCNIP1, DOCK10, SAT2, TINF2, ADAP2, AP5M1, EMILIN2, FXYD6, SP4, MYH10, MICAL2, FKBP4,
GPS2, HCFC1R1, AXIN2, RHOB, H2BC6, TST, PRPF4, MIOS, C5orf46, MC1R, RRM2, MEPCE, SPPL2A, PLPBP, SUGCT, PNPO, NAA38, CAMK1, SLCO2A1, IL2RB, INPP5D, LINC00339, EGR1, TGFBI, PIMREG,
E2F2, MTMR14, GSK3B, RHBDL3, SEPTIN3, CADM1, RAB15, RNASE1, KIF13B, MKKS, SERPINB1, STX8, KCNIP3, RNASEK, KLF2, MARCO, ATP6V1A, C19orf33, CCN2, PCOLCE, IGSF3, ASPM, SOX13, H4C1, LTBP2,
TMEM11, MDGA2, PAGE2B, LEPROTL1, ADTRP, NUP62CL, PARP9, H2BC5, PRKCH, H4C8, ABCB1, TCEAL2, KRT8, NEFL, IRF8, SNAPC1, DPYSL3, NAPG, JPH3, ELAPOR1, PMP22, H2BC12, CLDN15, AP4E1, PNMA3,
COL6A3, SMIM14, H2AC6, COLEC12, MIX23, CXCL14, PHIP, CCL26, CTDSP2, KISS1, RPA1, CCDC25, BMI1, DCK, IFI44, SCML1, CLPTM1L, CENPN, CRIPT, CEP152, COL5A2, ARMCX2, VAMP5, CALB2, LIAS,
UBE2G1, ELAC2, NUP88, THEM6, LAMA1, MTARC1, SSC4D, SLC30A9, CTDNEP1, FSTL1, KRT75, ARHGAP28, NXT1, SLC27A2, UBE2K, TNFRSF14, DNAL4, VAMP8, JOSD1, ITGB2, LHX4, ADM, SDHAF3, H2AC11, TUBA3E,
FBLN1, ESM1, FIGNL1, H2BC21, POP7, SCARA3, KRT34, CLDN1, MIS12, H4C12, RXYLT1, UGT8, RAC2, OAF, CDCA2, LYSMD2, PSMB6, DMKN, SACK1D, SCO1, CDKN3, RANGRF, BLOC1S6, ALPL, ZFP30,
DUT, MLPH, PDGFC, CYP24A1, CHRNB1, LPXN, TMX4, H3C7, PRAME, EVA1A, SRGN, ATP6V1D, EPB41L3, RGS17, ADORA2B, YBX2, SLC30A3, PDZD4, CAMK2N1, BMP4, MAGEA4, NCF2, COL22A1, DSCC1, H4C3,
CXCL16, PI3, COX17, RPL10L, SMYD3, SERPINA3, H1-2, RPAIN, WRAP53, EXTL3, ZNF185, H4C14, F12, USP14, CBX6, ZNF672, LOC100505715, CKMT1A, KCNQ3, JAG1, PELI2, PRADC1, H3C11, NME4, TAF1B,
TMEM243, TMSB15A, BHLHE40, STXBP6, CCDC144NL, EMC6, ZDHHC23, CBX7, MAPK9, CTSV, CCDC127, MGAT3, RPS19BP1, BMP7, MYLK, GEMIN6, PFN1, RRAGD, MPDU1, TMEM200A, TRAPPC1, SUN2, SUSD4, NDRG1, CYB5D1,
GFPT2, C1QBP, EIF5A, GMFB, ANXA10, PHLDB2, S100A6, HOXC8, TACC1, GMNN, SYS1-DBNDD2, BMP2, ITGAE, AFP, UBE2T, SERPINE1, H2BC4

Gene list: PPRC1 KD human GSE14428 sample 3116
Study: GSE14428
